# CPC010 PC3 24H-BRD-K06217810-10.0

Organism: Homo sapiens
Source: Enrichr library LINCS L1000 Chem Pert
Set type: genes differentially expressed after treatment with a drug or compound
Resource: https://clue.io/

Up-regulated or higher (13):
- ACTL7A (actin like 7A)
- C2CD5 (C2 calcium dependent domain containing 5)
- CNKSR1 (connector enhancer of kinase suppressor of Ras 1)
- CPNE6 (copine 6)
- HUNK (hormonally up-regulated Neu-associated kinase)
- ITPR1 (inositol 1,4,5-trisphosphate receptor type 1)
- MAB21L1 (mab-21 like 1)
- OGFRL1 (opioid growth factor receptor like 1)
- PPFIBP2 (PPFIB scaffold protein 2)
- RNASEH2A (ribonuclease H2 subunit A)
- TANC2 (tetratricopeptide repeat, ankyrin repeat and coiled-coil containing 2)
- TRPM3 (transient receptor potential cation channel subfamily M member 3)
- WFDC8 (WAP four-disulfide core domain 8)

Down-regulated or lower (10):
ABCB6 ALDH4A1 ARMC9 BLVRA CCND1 CDC40 FAM215A GP2 GYS1 HADHA
